CPC014 PC3 24H-BRD-K88569143-10.0
Homo sapiens, Enrichr library LINCS L1000 Chem Pert

Set type: genes differentially expressed after treatment with a drug or compound
Resource: https://clue.io/

Up-regulated or higher (152):
PLCE1, NABP1, ADGRE5, MAP2K2, HLTF, PPP6R1, MEIS3P1, FAM234B, GM2A, ITPKC, TAX1BP1, HEBP1, OGT, IFT81, SYNRG, MT1G, KCNMA1, NR2E3, SIGLEC8, PPP1CC, ITPK1, OXA1L, CYP51A1, SHTN1, KERA,
DDX28, LOXL2, RENBP, CDK10, GK2, ATXN2L, ELF5, PPP2R3B, DYSF, ARL4D, OTOF, GSAP, ITGA2B, NRXN2, ATP2B2, NRTN, ETF1, ITGB3, AGPAT1, RAB2A, DPT, NPAS2, NOX5, LMX1B, PIP4K2A,
PIGF, TAF1A, NALF2, CALU, EPS15, EHD2, GNS, ATP5MJ, KLHL22, TCF3, HSPG2, LHFPL6, HTR5A, HUNK, XK, PNLIPRP2, TMPRSS3, PNP, LOX, NASP, NEU2, ID4, CASP1, MAP3K3, PIP,
UBAP2L, DMWD, KDM4A, LRP3, HLF, MARS1, PATJ, CALD1, DYNC1LI2, NPR2, LAPTM5, KAT8, TMEM161A, NOX4, INPP5B, IDUA, RARB, NR4A3, CAPN1, MELK, HUS1, LTBR, NPM1, BCL7C, TNFAIP8,
NPBWR2, LSM14A, COCH, MAB21L1, IDH3B, MTMR7, BMP1, PAH, TM4SF1, WASHC4, ATOSB, TAF6, SNX6, LMO4, NBR1, MIS18A, RTN3, PPFIBP2, ITCH, RPA1, TCP10L3, WFDC8, DTX2, CCND2, NR2F6,
DUOX2, ZNF492, SPICE1, CD44, NCR3, RPAIN, CLCNKB, MAP4K1, GABBR2, BRD3OS, CHML, ST3GAL6, SUB1, GRK6, PTPRF, PVR, NPTN, TAPBPL, OCEL1, CEP104, ICOS, LOC220594, PPP2R5D, KCND3, DCAF11,
CCNC, AVEN

Down-regulated or lower (125):
- ABCA5 (ATP binding cassette subfamily A member 5)
- ABCC3 (ATP binding cassette subfamily C member 3)
- ABCF2 (ATP binding cassette subfamily F member 2)
- ACAT1 (acetyl-CoA acetyltransferase 1)
- ACTN4 (actinin alpha 4)
- ADAM23 (ADAM metallopeptidase domain 23)
- ADGRB3 (adhesion G protein-coupled receptor B3)
- AFM (afamin)
- AGBL2 (AGBL carboxypeptidase 2)
- AKT3 (AKT serine/threonine kinase 3)
- ALPK3 (alpha kinase 3)
- AMACR (alpha-methylacyl-CoA racemase)
- AMT (aminomethyltransferase)
- AMZ2 (archaelysin family metallopeptidase 2)
- ANXA11 (annexin A11)
- AP3S2 (adaptor related protein complex 3 subunit sigma 2)
- AP4E1 (adaptor related protein complex 4 subunit epsilon 1)
- APBB2 (amyloid beta precursor protein binding family B member 2)
- APOBR (apolipoprotein B receptor)
- AQP1 (aquaporin 1 (Colton blood group))
- ARF1 (ARF GTPase 1)
- ARF4 (ARF GTPase 4)
- ARHGAP25 (Rho GTPase activating protein 25)
- ASAP3 (ArfGAP with SH3 domain, ankyrin repeat and PH domain 3)
- ATF6 (activating transcription factor 6)
- ATP6V1D (ATPase H+ transporting V1 subunit D)
- ATPAF2 (ATP synthase mitochondrial F1 complex assembly factor 2)
- ATXN7L1 (ataxin 7 like 1)
- AURKA (aurora kinase A)
- BCAT2 (branched chain amino acid transaminase 2)
- BHLHE40 (basic helix-loop-helix family member e40)
- BHMT2 (betaine--homocysteine S-methyltransferase 2)
- BMP1 (bone morphogenetic protein 1)
- BRF2 (BRF2 general transcription factor IIIB subunit)
- CA7 (carbonic anhydrase 7)
- CADM4 (cell adhesion molecule 4)
- CALM1 (calmodulin 1)
- CAPNS1 (calpain small subunit 1)
- CARD10 (caspase recruitment domain family member 10)
- CASP2 (caspase 2)
- CCDC106 (coiled-coil domain containing 106)
- CCL18 (C-C motif chemokine ligand 18)
- CCL5 (C-C motif chemokine ligand 5)
- CCR9 (C-C motif chemokine receptor 9)
- CCT8L2 (chaperonin containing TCP1 subunit 8 like 2)
- CD3E (CD3 epsilon subunit of T-cell receptor complex)
- CD47 (CD47 molecule)
- CD86 (CD86 molecule)
- CD8B (CD8 subunit beta)
- CDC42BPA (CDC42 binding protein kinase alpha)
- CENPM (centromere protein M)
- CEP83 (centrosomal protein 83)
- CHIC2 (cysteine rich hydrophobic domain 2)
- CHRNG (cholinergic receptor nicotinic gamma subunit)
- CLDN18 (claudin 18)
- COG7 (component of oligomeric golgi complex 7)
- COMT (catechol-O-methyltransferase)
- CPNE6 (copine 6)
- CROCC (ciliary rootlet coiled-coil, rootletin)
- CRY1 (cryptochrome circadian regulator 1)
- CUX2 (cut like homeobox 2)
- CYP2D6 (cytochrome P450 family 2 subfamily D member 6 (gene/pseudogene))
- DAG1 (dystroglycan 1)
- DCAF6 (DDB1 and CUL4 associated factor 6)
- DHX9 (DExH-box helicase 9)
- DIAPH1 (diaphanous related formin 1)
- DIRAS3 (DIRAS family GTPase 3)
- DNAJB4 (DnaJ heat shock protein family (Hsp40) member B4)
- DOT1L (DOT1 like histone lysine methyltransferase)
- EGR1 (early growth response 1)
- EGR4 (early growth response 4)
- EHMT1 (euchromatic histone lysine methyltransferase 1)
- EIF1B (eukaryotic translation initiation factor 1B)
- EIF2B3 (eukaryotic translation initiation factor 2B subunit gamma)
- ELP5 (elongator acetyltransferase complex subunit 5)
- ESRRA (estrogen related receptor alpha)
- ETFA (electron transfer flavoprotein subunit alpha)
- FAM13A (family with sequence similarity 13 member A)
- FAM50A (family with sequence similarity 50 member A)
- FAR2 (fatty acyl-CoA reductase 2)
- FBXO11 (F-box protein 11)
- FERMT2 (FERM domain containing kindlin 2)
- FGFR2 (fibroblast growth factor receptor 2)
- FIS1 (fission, mitochondrial 1)
- GAB1 (GRB2 associated binding protein 1)
- GAP43 (growth associated protein 43)
- GFI1B (growth factor independent 1B transcriptional repressor)
- GIP (gastric inhibitory polypeptide)
- GPC1 (glypican 1)
- GYPA (glycophorin A (MNS blood group))
- HCN2 (hyperpolarization activated cyclic nucleotide gated potassium and sodium channel 2)
- HIKESHI (heat shock protein nuclear import factor hikeshi)
- HNRNPH3 (heterogeneous nuclear ribonucleoprotein H3)
- HPRT1 (hypoxanthine phosphoribosyltransferase 1)
- IL4R (interleukin 4 receptor)
- JMJD6 (jumonji domain containing 6, arginine demethylase and lysine hydroxylase)
- KIF14 (kinesin family member 14)
- KLF9 (KLF transcription factor 9)
- LINC00574 (long independently transcribed non-coding RNA 574)
- LINC01558 (long intergenic non-protein coding RNA 1558)
- LYRM1 (LYR motif containing 1)
- MAP3K4 (mitogen-activated protein kinase kinase kinase 4)
- MAP4K4 (mitogen-activated protein kinase kinase kinase kinase 4)
- MISP (mitotic spindle positioning)
- NIPSNAP1 (nipsnap homolog 1)
- NPRL2 (NPR2 like, GATOR1 complex subunit)
- PRR15L (proline rich 15 like)
- PUM2 (pumilio RNA binding family member 2)
- QTMAN (queuosine-tRNA mannosyltransferase)
- RAB15 (RAB15, member RAS oncogene family)
- RBM6 (RNA binding motif protein 6)
- SCP2 (sterol carrier protein 2)
- SH3BP5 (SH3 domain binding protein 5)
- SLC25A14 (solute carrier family 25 member 14)
- SLC35F6 (solute carrier family 35 member F6)
- STAT5B (signal transducer and activator of transcription 5B)
- TBP (TATA-box binding protein)
- TCERG1 (transcription elongation regulator 1)
- TMCO1 (transmembrane and coiled-coil domains 1)
- TPD52L2 (TPD52 like 2)
- TRIB1 (tribbles pseudokinase 1)
- TSPAN6 (tetraspanin 6)
- UBE2J1 (ubiquitin conjugating enzyme E2 J1)
- ZMIZ1 (zinc finger MIZ-type containing 1)
- ZNF451 (zinc finger protein 451)
